CRCGN014_HEPG2_3H:J21
Homo sapiens, Harmonizome dataset Carcinogenome Chemical Perturbation Carcinogenicity Signatures

2,5-dithiobiurea 39.2 um perturbation at 3 h in HEPG2 (Carcinogenome)

Set type: small molecule perturbation
Association: gene-small molecule perturbation associations by differential expression of gene following small molecule perturbation
Measurement: gene expression by L1000 assay

Increased expression (21):
CYCS, SYNE2, ABHD6, LCN2, P4HTM, GPER1, NOTCH1, CORO1A, LPAR2, DENND2D, EGF, TIMM22, CEMIP2, PPARG, EVL, COPS7A, DDX10, CHN1, MAP7, ADGRA3, KIF20A

Decreased expression (17):
ZNF586 CASP7 MAPK13 PCNA IARS2 LDHD HMG20B LGMN LYPLA1 FGFR4 HERPUD1 CRKL ERC2 TBC1D31 HSPA8 ATP6V1H ST6GALNAC2
